Gene set: TMEM41B
Species: Homo sapiens
Database: Harmonizome dataset CM4AI KOLF21J CRISPRi Gene Perturbation Atlas
Description: transmembrane protein 41B.  (NCBI Entrez Gene Database, 440026)
Set type: gene perturbation
Association: gene-gene perturbation associations by differential expression of gene A following perturbation of gene B
Measurement: gene expression by RNA-seq

Increased expression (265):
GRXCR2, CYS1, MST1, SPINT4, CA9, ISL2, PCDHA13, FBXL22, PTCRA, LHFPL7, MRAP, ABCA12, BMX, SPINK4, SCGB1A1, GPR20, EGFLAM, HPD, CD96, CFAP74, SCNN1D, EVPL, TMC3, LY6G6D, CFAP45,
LAMB4, NR4A2, PTPN22, ANGPTL8, TNIP3, PMCH, DSPP, OR52E8, SSTR5, MUSK, OSR2, SLC39A5, LRRC56, CD34, SIX2, AIFM3, FCMR, WFDC11, RRAD, NMUR1, LMNTD1, HTRA4, ZNF324B, KHDC3L, ARPP21,
MYEOV, PCDH8, ZG16, DPPA3, LRRIQ4, TAS2R13, TCAF2, CORO6, REN, MYO1G, C10orf53, CPB1, NPIPB8, TLR8, SIM2, NR1I3, CBLN3, ANXA13, DAO, IRF5, MAP1LC3C, PRB4, GZMK, MYH15, PRG4,
PNPLA1, LRRC73, HAL, FRK, SAMD14, PRR18, SEMA3G, GATA5, HDC, TMEM229A, RGS9BP, SLC5A1, FAM167A, SLC26A1, SPATA22, TSPAN1, PLIN1, MGAM2, TM4SF1, HORMAD1, FGF21, MYBPHL, SLC22A10, SLC22A16, P2RY6,
P2RY8, BST1, LY6K, LY6H, CD274, SELPLG, RIMBP2, IRX3, VAX2, GML, TMEM238L, CLEC4C, ALDH3B1, ENTPD3, PCDHGA2, P2RY13, PRR23A, SPAAR, TIGD3, NLRP2B, AQP6, ENDOU, CCL27, ABCG8, LCT,
EXTL1, UBQLNL, DQX1, SERPINB11, AQP7, SMLR1, FSHR, ADAP1, DNAAF19, GPR142, BHMT, HLA-DMB, MEPE, SLC18A1, GOLGA8K, SPMIP9, CAPSL, NOTCH2NLB, PGR, LOC124906010, ITGAM, KCNV1, COL9A2, ZNF750, C7orf33,
LOC124900467, AGAP2, NR5A1, SLC36A3, NPIPB15, GMFG, VTCN1, PLAAT2, SLCO1C1, GMCL2, CEACAM21, NEUROD4, TRPM3, GPR179, PIK3R6, OR51I2, GPRC5D, CHRM1, SYTL4, ALLC, POTEJ, GOLGA6L7, ANXA8, TIGIT, AKAIN1,
LOXL4, ODAPH, B4GALT3, ASCL3, YPEL4, CYP2B6, VXN, DMTN, RUFY4, HAO2, DIPK1C, MGAT5, TAF8, RBMS3, CCDC62, ASRGL1, TMEM102, CDC16, FCRL5, CNNM4, TRIM33, MINDY2, DMRTA1, SLC9C1, XKR5,
TACR3, SMIM29, FAF1, LINC02610, CNTNAP3, TMED6, CFAP126, CFAP54, ARMC12, FBLN7, GPX2, CMC2, RTN4IP1, UBE2E2, APOL2, WNT5B, HTR2C, BET1L, ATP11C, RNF139, GJA5, ANKMY2, NOMO1, ART5, HNRNPH2,
CPSF6, NADK2, GDPD4, THSD7A, LPAR6, NAALADL2, ZMAT3, CHRM3, STAT5B, LRCH3, JDP2, CPSF3, DUSP5, MSMO1, CCDC47, ZNF526, TSGA10, JAM3, MTPAP, WDR19, MAGEL2, MT1X, IFT57, WBP11, MEPCE,
SETMAR, RCC1L, SYNGR3, CHAMP1, AGO4, AGBL3, MTHFD1L, CLDN15, ZNF322, SLC9B2, UBE2I, SHLD1, AKR1B1, SELENOK, NDUFAF2

Decreased expression (130):
NLRC3, WNK4, NPIPA2, NUTM2E, SLA2, NXPH4, CAMK2B, RSPH6A, FER1L6, MRPL53, GUCY2D, CPZ, TMEM150B, NWD2, TECTA, SLC30A10, BTNL8, LOX, SNTN, SHLD3, CFAP119, LDLRAD2, ADPRHL1, PKD2L1, TMEM179,
CD200R1, ZNF99, AKR1D1, CEL, AUNIP, BBOF1, ZNF568, CEMIP, TRIM34, KLHL24, ARPC4, GNG10, GABRB2, RASD2, RAB7A, FOXN2, CRTC1, HDAC9, CCNF, HRC, CACHD1, KBTBD3, SLC4A7, KCNK1, GTF2H2,
TMEM141, FES, PCGF1, SNAP23, KCNH2, SLC35F5, HSH2D, ZNF892, PHC2, CLMB, C6orf62, AGTPBP1, SPN, STAB1, SAP25, C2, ZNF469, STK31, LAMB1, OSBPL5, REPIN1, TRMT1, B3GNT4, COL16A1, HSD3B7,
NPTX2, DPP3, UBE3D, ZNF805, POGK, KIAA1586, LMO4, PRELID2, GRM3, NRBP1, BCR, INTS6, NDN, CIBAR1, CLINT1, ZNF730, SPCS1, RAB20, KRT19, ERO1A, PSMC5, CHML, PEX5, PRMT9, KAT2A,
GDF5, BRWD3, TBCEL, TFCP2, PHKG1, FURIN, AP4M1, MRTFB, ATXN7L3, MAN2A2, LYSMD1, MAPDA, FICD, ZNF263, MTERF1, CALHM6, TENT5A, EHHADH, HGS, FAM193A, DCTPP1, RAB13, ABHD17A, SLC51A, CADM3,
KHK, ID4, PLAA, SLC52A2, RPLP0
